Gene set: BC-01-JL64_10uM
Species: Homo sapiens
Database: Harmonizome dataset NIBR DRUG-seq U2OS MoA Box Gene Expression Profiles
Description: Dose=10uM, Calcimycin (Novartis, 11957499)
Link: https://pubchem.ncbi.nlm.nih.gov/compound/11957499
Set type: drug perturbation
Association: gene-drug perturbation associations by differential expression of gene following drug perturbation
Measurement: gene expression by RNA-seq

Increased expression (976):
SPRR2E, SPRR2A, SPRR2B, SPRR2D, MMP1, UPP1, CXCL8, ATP6V0D2, SDF2L1, SERP1, HSPA5, CRELD2, IL6, P4HB, MMP10, TRIB3, EIF1, CEBPB, SQSTM1, DDIT3, CXCL3, CCL20, FST, FTH1, SEC61G,
MMP3, PPIB, SUN3, IER3, KDELR2, TMBIM6, HSP90B1, OSCAR, MT2A, HERPUD1, IL1A, GLRX, AIMP2, DERL1, PFDN2, SSR3, UBALD2, NDRG1, TM4SF1, PPP1R15A, BCL2A1, OLAH, HMOX1, PDIA6, MANF,
LARP6, KLHDC7B, HYOU1, GCNA, KLRC2, ARF4, TMEM158, OCIAD2, SLC3A2, SLC2A1, ATF4, DDIT4, SURF4, TPT1, ATP6V0B, CD63, SEC61A1, SELENOS, BEX2, MAFF, NFE2L1, MAP1LC3B, RACK1, NANS, DCDC2C,
NUPR1, TMED2, PTGS2, SERINC3, CDK2AP2, GHITM, LCN2, HLA-B, KRCC1, SPINK1, ZFAND2A, SEC11C, GDF15, CSF2, TMED10, MPC1, RCAN1, LOX, SLC35B1, WBP2, PYCR1, RNASE4, MAGT1, RNF181, SLC43A3,
SSR4, SPCS1, COPA, ETV5, LTAP1, PLIN2, SLC1A5, KLRC3, HM13, WDR45B, MAP1LC3B2, OSBP2, SYVN1, NDUFC1, MCFD2, SRP72, RPL4, OSTC, ESM1, UFM1, EDEM1, SCG5, NUCB2, B3GNT5, SEZ6L2,
SRPRB, CRELD1, WIPI1, VEPH1, SEC24D, KDM7A, RELB, BNIP3, FKBP14, SESN2, LAMP3, XBP1, GOSR2, TSLP, RND3, SELENOK, RPL37, DNAH10, GTPBP2, PDIA4, UROD, SMAGP, SPX, SPCS3, BFAR,
RALA, MYCT1, SLC35D2, SSR2, COL6A2, BTG1, PELO, NGF, MYDGF, DDOST, SEL1L, DNAJB11, CANX, WDR6, DGKI, CYSTM1, ATP2B1, GOLGA4, EEF1B2, MOGAT1, AP3D1, LRRC37B, GOLT1A, EMC3, PTGFR,
ISG20, HEBP2, HAVCR2, DERL2, NFKBIA, DYRK4, SAMD4B, FOSL1, NR4A2, ALG3, TMX2, ADGRL4, RCN1, AUP1, NMRK1, MYC, MAX, PTX3, DNAJC3, MED8, OS9, MT1X, EMD, PDIA3, GMNN,
ATP1A4, SLC31A1, ERO1A, LY96, LURAP1L, WDR45, NBDY, NDUFAB1, NFKBIB, VEGFA, DOK5, ROBO4, CCNB1IP1, BEX4, SCN3B, CEBPG, RPL9, AHCYL1, CDC42EP1, PTPRN, RTRAF, POMP, STX5, ANG, RPL35A,
CYB561, CDPF1, TAX1BP1, RFNG, TULP3, FKBP2, SPNS1, CIB1, SMIM14, COPZ2, CASP4, CST7, SFTPA2, CREB5, IMP4, PPP1R11, FN1, CSRNP1, SERPINA1, MCTP1, PYURF, UBC, CLDN1, ENO2, YKT6,
PLPP5, AAK1, MARCO, SEC13, ALG5, ITPR2, ZFAND3, CD44, SEC61B, TIPRL, C15orf61, SLC7A5, NFIL3, LRRC59, MAP2K1, SERPINB8, CSAG3, LAMA1, ARHGEF2, NDUFAF2, GABARAPL1, ACO2, GFPT2, DNAJB9, TNFRSF10B,
CSNK2B, GLG1, RPN2, STK40, GORASP2, PSMC4, RPS2, YBX3, ARFGAP1, HDAC9, HLA-A, SLFN5, BLVRB, GADD45A, DNAJC12, GOLGA2, UCHL3, TAS2R14, RGS4, CDV3, ORMDL1, IER3IP1, TNFAIP3, SLC39A7, PTPN1,
MTMR14, DUSP5, ATF3, USP36, KCNH8, ERLEC1, TNNC1, KCTD16, IFT20, SLC39A14, BET1, RAB39B, MSTO1, TGIF1, CD55, DDX10, RPL26, TRAF1, NDUFA6, BHLHE40, PTP4A2, MON1A, REEP5, PSMA5, SERPINA6,
ISCU, BNIP3L, SRP19, TOM1, CREB3L4, MIF4GD, MOGAT2, SLC35A2, DNAJC10, MFF, PEA15, UBE2B, CXXC1, NFKB2, SEC63, ALG2, ODF2, SAP30L, EEF1AKMT4, AKNA, COX7A2L, PPP1R2, ZNF703, DCTN5, COPE,
AK2, DSTN, CCNO, LMAN2, SEPHS2, TMED7-TICAM2, SRFBP1, LMO4, RGS2, TMEM41B, BTG3, MAD2L1BP, IL11, ATG3, PRKAR1A, PIGBOS1, TMEM217, TMED3, SLC2A3, GMPPA, RRP12, MSANTD3, ARMCX1, SSBP1, TM4SF19,
NRIP3, ZCRB1, CFAP36, STC1, ZNF622, NDEL1, TM9SF2, CDRT4, TRAM1, GFPT1, SLC30A5, TIFA, SHMT2, ARRDC4, CD163L1, SERF2, PRDX4, HSPA9, UGGT1, FAM162A, AEN, CALR, LDLR, SLC7A11, VSIG2,
MCTS1, CCDC50, DUSP12, AMZ2, RPN1, ADM, IER2, TMEM214, CKAP4, MAGEH1, GOLT1B, TNIP1, ATG13, TTC32, AP2B1, RPS6, CLCN3, NOL7, CNIH1, SLC7A1, SLC38A1, COQ10B, SELENOM, PARP6, NBR1,
KRT33B, TFG, MORF4L2, DNAL4, YIPF3, MAFK, CDH15, FAM167A, EIF3M, NKAP, DNAJA3, RCAN2, DPH2, YIPF5, NFKBIE, PIGS, CPEB4, NOP53, ETF1, RORA, RAB10, METTL5, IL23A, TIMMDC1, TMEM205,
C16orf46, DXO, SRGN, RIOK3, UBE2J1, KRT34, EIF3K, KIAA1191, SEC23B, SLAMF7, CACNA2D4, ETV4, STX3, BEX5, IFT27, NAMPT, FICD, RCN3, ST6GALNAC4, SIRT6, MED10, PREB, OCIAD1, OSTM1, CHPF,
PCMT1, RP9, ITGA2, PIM3, CALU, SOD2, RBCK1, UNC5B, YME1L1, MORN4, PLAU, MBTPS1, TCAF2, C8orf88, DPM2, ACBD3, ATP1B3, TM9SF3, REEP3, CNOT4, SHC1, FLII, NOMO2, TAF13, FAM177A1,
BET1L, CGGBP1, ZC3H12A, EAF1, TPBG, YIPF4, GRINA, DGKD, ALCAM, CTNNA1, HIVEP2, FOXD1, HOOK2, NSMF, PLEKHA3, LRRC49, DYM, JOSD1, KBTBD2, CCZ1B, EBNA1BP2, MRPL3, MLEC, PNO1, TARDBP,
AZIN2, EPAS1, MAP3K13, VPS13C, EEF1A1, LAPTM4A, MRPS17, PHC2, IRF2BP2, RRAGA, KCMF1, PGK1, CCDC47, LACC1, CISD1, ITPRIP, ERN1, CDR2L, SLC25A32, PYCR2, IDH3A, CEP95, TLNRD1, DESI2, POLR3D,
HGS, LMAN1, ADORA2B, CTSD, SEC62, ADAM17, UFD1, TIMM9, STT3B, DGUOK, ETS1, TMEM230, IBTK, VAMP4, WIPI2, FBXO32, KCNG1, NFKBIZ, CPEB2, ARF1, PDCD5, IFRD1, ECD, LRP10, FOXC1,
CCDC174, CNIH4, GPRC5C, ATP6V1D, MSX1, PDIA5, PRKCE, MDH2, OSMR, RTCA, CDC6, TMEM50B, GTF2A2, NOG, ABHD14B, PLOD2, EGFR, SLCO5A1, ZNF841, ERCC1, GANAB, GPR176, RPL19, SERPINB2, SLC10A3,
TXNDC11, OAF, MOCOS, NR4A1, MRPL18, WSB1, EPOR, PJA2, RWDD2A, MTCH2, CIAO2B, UNC50, ACVR1B, WASF2, BBOF1, ZFAND5, TMEM200A, DDR2, UTP6, SRPRA, LAMB3, BRD4, HAGH, SIAH2, NUCB1,
METTL23, NPC1, TRMT10B, DSEL, SSR1, NPAS2, HSPA13, SH2B3, CISD2, TMCO1, SUCO, XPNPEP1, MLH1, CETN2, AKR1A1, KANSL1, NAA20, ALPK1, NFX1, DPAGT1, BCAT1, CYB561D2, RNMT, MT1H, ZCCHC7,
INSC, PMAIP1, TSLIG1, SGK1, INO80B, FOXK2, LRRFIP1, MTHFD2, EIF3D, MFSD1, GALNT9, BTN3A3, CMTR2, STT3A, NAV3, DNPEP, XAGE1A, NUP58, SPACA9, RPL14, ATP6AP2, RSL1D1, SMOX, PSMA3, TMEM198,
ELL2, SNX9, SAT2, PPP2R5B, BEST1, FAM174A, MPV17L2, TM2D1, PARD3, SWI5, P3H1, KIFC3, URI1, MICAL2, AFG1L, RNF145, SIL1, UBXN6, SDC4, MXD1, CMC2, MLF1, TIMP1, C11orf68, SRXN1,
HOMER1, LZTFL1, LIF, GLRX3, FZD8, PRR13, NME7, ANKRD42, ROBO3, TSPYL2, USP53, TXNIP, TATDN1, ENTPD7, DHX34, LSM3, EXOSC1, PLGRKT, SCAF1, RER1, REPS1, OPTN, OGT, CFAP73, GNPNAT1,
MTX2, CDKL5, FKBP10, SYP, QSOX1, SRP68, BCL2L13, RBKS, ZER1, MEF2D, UBA5, ZDHHC4, RTN4, ZNF697, PLK3, POFUT4, TMEM231, EXOC1, ARL4A, NUDT21, HADHB, RSL24D1, POU2F2, GDI1, UBE2D1,
SLC19A1, DPM1, MAFG, CDK7, SEC24A, MAPK6, AP5Z1, SNCA, SMPD1, PITRM1, UBE2E1, TUBE1, B4GALT5, C1GALT1, RNF149, SDCBP, CHORDC1, VPS4B, DNAJC25, ARG2, COPB2, ZNF12, NRP1, KIDINS220, LOC102724560,
LARP1, SLC41A2, HDDC3, CTDNEP1, EDA2R, PIGH, HSCB, IQSEC1, BCAS3, TNFAIP8L2-SCNM1, CEBPD, ZDHHC1, PREPL, CAMTA2, REL, TESK1, RPL17-C18orf32, TXNL4B, ATP6V1G1, ZNF569, ANXA5, NLRP3, GPR108, OARD1, FAM24B,
AMPD2, GNS, KDELR1, NSMAF, ARFGEF3, PLEKHB2, RNASE1, PES1, SYNE1, VBP1, PKD1, KDSR, ZDHHC9, IMPA1, PSMG1, EIF3H, TMX3, ATAD1, FGFR1OP2, FKBP9, NOC3L, ATG12, ACTR6, AK4, ATP5PD,
DHX40, MBD4, DCAF11, ELOC, C8orf76, LACTB2, BMP2, KCTD11, AXIN1, MPC2, CREB3L2, RAPH1, SIPA1L1, TMEM209, CYCS, TLR6, SGTB, BTBD19, CLBA1, SLC35D1, PHF1, PNRC1, BCDIN3D, ASB1, EFHC1,
NTNG2, GCLC, PARP8, SF1, RAB5A, BBS5, OGFRL1, CLTC, CEP170B, LETM2, SLC33A1, GPN1, INSIG2, TSTD2, NRBF2, APP, ZC3H12C, KXD1, SAP18, CLVS1, UBE2D2, TMEM59, FAM91A1, ZNF787, PPA2,
C19orf12, PSMD7, LCLAT1, ANKRD28, NSA2, SH3GL2, SUSD6, ARFGAP3, WDR74, ADAP1, ARL9, CREM, N4BP2, UBE2D3, MTDH, DNAL1, CT83, YIPF2, PTPN23, CBL, ZFPL1, LYSMD2, CAMLG, NABP2, WHR1,
RABAC1, KLF15, GET1, KCNK6, CD164, KLF16, SLC9A1, NEK1, ABL2, AIFM2, RPL38, KDM5C, TCEA1, STK17A, ARL8B, RPS6KC1, NDUFS4, POLG2, SEC31A, CTDP1, MAP2K3, FAM177B, SLC30A1, HOXA11, SLC9D1,
SLC52A2, SIKE1, PNPLA8, SYNJ2BP-COX16, MTHFD1L, VTI1B, SLC25A38, SLC35E1, PPIL3, DCAF10, PPY, CCNYL1, JMY, SH3BGRL2, SFXN4, MKX, UST, MTFR1, RNASEK, COPG1, EGLN1, GNL3, GPR3, CYLD, LMBRD1,
MCUR1, ASPH, STX1A, ITPK1, TMEM243, ATP1B1, HLA-E, FAM151B, EEF1G, GOLGA1, TSG101, CCL3, ODR4, TFPI, GCLM, CORO7-PAM16, TMEM167B, COL13A1, SGPP1, TAC4, SPNS2, ERRFI1, AMFR, MTRF1L, KIF13B,
ANTXR2

Decreased expression (1721):
ID1, TUBB, DHRS2, HSPB1, TPM1, CRYAB, JPT1, ACTG1, TUBB4B, TRIP6, S100A2, PRDX1, THY1, LAMTOR4, ID3, AP1M2, TMSB4X, DTYMK, TGM2, CENPM, RRM2, TAGLN, PMEPA1, RPS28, PDLIM1,
CLPTM1L, MXD3, PAFAH1B3, MYL6, PARD6G, SNRNP25, STMN1, ATOX1, CPA4, GSN, PCLAF, EDN2, MRPL14, SCARA3, NDUFAF8, SH3D19, SYNGR1, FXYD6-FXYD2, NAA38, LOXL4, C19orf33, QPRT, MYBL2, HAPLN1, DMKN,
BIRC5, KRT81, NTHL1, HSPA1A, CCDC9B, TUBA1B, GSTM4, NME4, SPTAN1, VPS72, DEF8, NF2, LMNA, PDLIM7, TRAPPC1, SIVA1, PTRHD1, MAGED1, MCM3, ROGDI, FHOD1, KRT80, UCP2, TACC3, CDCA4,
TBCD, ANXA10, NPC2, CLU, CCDC85B, XRCC6, TK1, RAB34, TRIM28, SERPINE1, MDK, DNAJA1, MCM5, CYB5A, COL16A1, HSP90AB1, PDLIM2, TNNI3, KRT8, C5orf46, MARCKSL1, CAVIN1, HSPA8, COL1A1, MYL9,
S100A4, POTEF, EPS8L2, CDCA3, ERG28, ANAPC15, CCDC80, SNRNP70, GINS2, CCND1, SDC1, AP2M1, UBE2C, KREMEN2, PCLO, IL18, FOXP1, HSD17B4, IFI30, C1QTNF2, HDGFL2, IGFBP6, PSRC1, TFDP1, POLR2J,
CNFN, RASA4B, MTCH1, RPS15, HNRNPD, PIKFYVE, CNPY4, NAXE, TBCB, AP1S1, CARHSP1, AURKB, GPC1, FIS1, REXO2, TIMP3, GADD45B, KNSTRN, TNNT2, CBX2, BLOC1S1, ITGAE, CDK4, POLA2, FSTL1,
F2R, MICOS10, PDZD2, AKR7A2, POLR2F, TMEM160, MAPK12, ASF1B, MMP24, URGCP-MRPS24, SMG9, PLCXD1, ECH1, ANXA11, SLC33A2, KCNJ3, LAMA5, POP7, CCT7, PSMB5, HYAL2, PFKM, ACOT7, COL4A1, TUBA3C,
CD151, CDT1, SAC3D1, RBP1, UQCR10, MVP, CNN3, HDGF, TSPAN4, LSM7, PCOLCE, CXCL14, IMPDH2, ZNF580, SYTL1, MPRIP, HAGHL, NENF, AK5, PTK7, S100A6, SNRPA, GAMT, CDCA2, POLR2L,
GSTK1, RAB15, PPDPF, TIMP2, MYH9, FTSJ3, NREP, OLFML3, TXNRD2, UQCC3, HCFC1R1, NUP62, LRRC20, CCDC102A, CXXC5, ANXA2, GPX1, PDK2, MCM6, LAGE3, COPS6, LOXL1, PLEKHG3, ANXA8L1, RPS10,
BMP4, NEK6, KRT75, ETHE1, DDB2, PTGES2, TUBB2A, PLIN3, TOP2A, COTL1, DNMT1, BOP1, EZHIP, COX8A, FDXR, WWC3, ELOB, RBM14-RBM4, TRIM58, MFAP5, ATP5MF, KIF20A, OAZ1, TUBG1, CTSH,
RASSF7, METRN, MFAP2, EEF1A2, SACK1H, PHPT1, SUMO2, CPNE2, HAPLN3, SMARCB1, PTOV1, CCNE1, DNAJC8, PRPF31, TMEM106C, UQCC2, SNRPB, PGP, EIF4E2, CISD3, TIMM8B, PXMP2, DCXR, KCNN4, GSDMD,
PSMC3, IGFBP5, PFDN1, PRDX2, TEF, VSTM1, L1CAM, APLP1, SSH3, TCF19, MCM4, STK25, MGAT4B, S100A10, EHD2, SMARCD1, CMTM3, ARPC1A, FAM111A, GALK1, LPCAT4, ZDHHC12, CST3, NDUFB7, APOLD1,
SLC2A4RG, RNASEH2C, TNNT1, IFT22, SERPINB6, FDFT1, BIK, MCM7, PRAME, FSCN1, TUBA4A, DCTPP1, CNN2, THTPA, PDXK, LAYN, FBL, LIMS2, ZNF749, DNAJC5, POLR3K, PNKD, ZNF90, ADGRG1, TCF7L1,
UNC119B, PRPF19, TEDC2, PTCD1, CRIP2, ZNHIT1, CPNE1, SLC25A1, TIMM13, MELK, MTA3, SUV39H1, TIPE1, COPS9, SLC25A10, DNAJB2, EZR, PCBD1, NDUFA2, NDUFS7, NOTCH3, NUDT16L1, CCT3, CCL26, RPS6KA1,
AP4M1, DGCR8, NDN, PCBP4, RPL18, ACBD6, NEDD8, UQCR11, NAT14, TPST1, RRP36, TMEM37, EVL, RPLP0, CDC20, FBXO44, POLE, FADS2, POLR3H, FUCA2, UBE2E3, GPNMB, ARL2, SYTL3, SERTAD4,
TSPO, ATP5F1A, STRA6, SELENOW, TUFT1, HAUS8, TMEM98, NME3, MIEF2, PINK1, XPO1, ACKR3, CDA, FCGRT, PPIA, CLDN4, PHF19, COX6B1, LGALS1, GNB1, BCAT2, SMARCA4, USP39, ADGRB2, KRT7,
NES, KRT17, RAD9A, WDR76, MRPL41, TIMM10, PCIF1, PKMYT1, MANBA, TMSB15B, KRT18, SPARC, TUBB2B, AURKA, CSE1L, ARHGEF40, TUBA1A, ZNF581, BAIAP2L1, SALL2, DIPK1B, CD320, IDH3G, CDC42, MYEOV,
TKFC, ROMO1, SPTB, POLR2H, ADA, RTCB, NDUFA11, RBFA, UBA1, TINAGL1, PAQR4, LRIG1, PIF1, GTF3C5, HNRNPAB, COA3, TCEAL2, GTSE1, ZKSCAN2, POLR2E, SLC25A3, MGST3, NOP56, DYNLL1, CTDSPL,
PPP1R13L, RPS5, PAF1, AFG3L2, UXT, DNAJC9, HRCT1, DGCR6L, GGCX, LMCD1, SLC22A17, MRPS7, DMAC2, SDC3, HRAS, MVK, ZNF404, COMMD4, MN1, DLGAP5, BCL7C, CPSF1, TMEM238, PROCR, HDAC11,
NDUFS2, ASIC1, RPS9, CMBL, MISP, CALB2, TUBA1C, ZCCHC24, RTN4R, SRSF2, C19orf53, TMEM9, LY6E, TMEM97, ACTR1A, KANK2, KIF22, NDUFB2, TYMS, PARVB, NDUFA7, AHNAK, TPGS2, MEA1, PTPRF,
ILF2, C22orf39, MED16, RBM3, CARD10, SDC2, NDUFA8, VAMP8, SLC29A4, NMT2, FES, NUDT14, MRPL30, FN3KRP, FOLR2, PSORS1C1, BCAR1, C1orf53, SUGP2, THOP1, DNPH1, ECHS1, MRPS34, ILKAP, TPM2,
MRPL20, BMP1, MTG1, COL18A1, BEX3, EIF6, PPP1CA, E2F1, NRM, PNKP, TGM1, FAM50A, MRPL12, GAS6, MAB21L4, AOPEP, AMPH, JUND, DHRS4, CTTN, CCS, APEX1, C1orf198, DPP3, YWHAH,
CAPNS1, LUC7L, UBAP2L, RPS26, PLCD1, FAAP20, SCRN2, RANBP1, ITSN1, CKB, NDRG3, MINDY4, UNC13D, MYL2, ST13, HJURP, HMCES, YWHAQ, ZNF467, ZBED11, CENPX, VASN, PAPSS1, FANCA, RPS14,
ARF5, PLK2, MKI67, GGA2, NT5C3B, NCF2, CDKN2C, FOXS1, TMEM14A, SELENOH, SEPTIN3, LAMTOR2, PUF60, TROAP, TKT, NDUFA13, CS, RNPEP, POMZP3, MSLN, RAB7B, B4GALNT4, CLTA, MICALL2, JMJD8,
HSD17B10, SLC25A23, CENPV, LRPAP1, LYPD1, METRNL, JUP, ATPAF2, NCAPG, RHOBTB1, ANAPC11, ANAPC5, TMSB10, SAFB2, FLNA, HNRNPC, RBMS2, PHLDB1, GNB1L, IGSF9, SUN2, YWHAE, LAMP1, GAS2L1, CALM2,
FAM120B, TLE5, CDKN3, ABCC3, CCDC106, MFAP1, TENT5B, ADD1, RAD54L, MGRN1, TOP1MT, SMIM29, TCP11L1, ACOT2, LSM2, DNAJB1, NDUFA3, CENPF, TCFL5, ZNF302, MCRS1, PRPF8, NPPC, RPL36, PLCB3,
MIEN1, POLR2J3, IRF3, PACSIN3, RPL37A, ERGIC3, UBE2J2, RANGAP1, RIC8A, KHDRBS1, CHKB, PGF, PSPC1, SSC4D, PATL1, MYH10, FPGS, KAT2A, CRYBG2, PKN3, CTSB, DHCR7, BUB1B, GDF11, PER3,
CNN1, DTNB, TMEM179B, INTS11, FBLIM1, CGB8, EIF2B5, CDC25C, SYNPO, BABAM1, MPZL1, FLOT1, PIMREG, SIGIRR, RPL7A, NONO, RAB26, POLD1, WDR70, IFFO2, TRPC4AP, ADORA1, NIPSNAP1, EEPD1, PLPP2,
LSM4, PAXX, RIPOR2, SRSF7, FRMD5, KBTBD4, TGFBI, CBX1, SLC35B2, SPACA6, MTHFD1, SOAT2, PLXNA3, MRPS11, SLC29A1, TCEA2, BAX, CTSZ, CENPT, TBC1D1, POLR1A, LINC02762, PLAT, METTL17, SLC12A9,
NFIB, SNRPG, MICA, KLK6, CD59, PLAC8, KDM1A, BCAM, PALM, HOXC11, ACSS2, CTXN1, METTL26, SUGCT, PPP2R1A, FHL2, SARDH, VPS28, EIF4A3, DBN1, SNX5, CCDC28B, FAM193B, TOR3A, EPHB6,
CCAR2, UBTF, PLCG1, CSDC2, SLC26A6, TRAPPC2L, IDH3B, GLS2, WRAP73, FKBP1B, NANOS3, SH3BP5, DAAM2, ASXL1, NEFL, EPHX1, NXN, EFNA1, GTPBP6, NDUFS8, UBAC1, PARK7, PCSK7, NDUFB10, FUOM,
PEF1, HYLS1, NPPB, SEPHS1, SUPT16H, ICMT, RPS19, SMTN, CTSV, GLI2, ASRGL1, SGCB, TMEM256, SLC25A37, TRIP10, TLN2, TRRAP, SDR39U1, BCL2L12, MUC12, GRHPR, PRAG1, USP22, NMU, DDAH2,
AGTRAP, CALM3, CALM1, INPP5J, ARFRP1, KNOP1, ERI3, OGDHL, TGFB1I1, TSPAN31, CDCA8, TP53I11, PXDN, ITPA, PRELID1, UBA52, RBMX, SCD, PRKD2, GNAZ, NECAB3, SYNJ2, SLC12A7, HIGD2A, OTULIN,
UBL4A, RPL35, ASTN2, RPL8, DYNLRB1, ARRB1, IRS1, GATA4, COL8A1, AKIP1, PHGDH, EPHB2, CDK5RAP1, TICRR, TXNL4A, IGFBP7, EIF2AK4, NNMT, CSK, PRXL2B, COMMD9, SZRD1, CCDC134, DCHS2, PARP2,
PLCE1, NCAPH2, MMACHC, MRPL57, PRRC2B, AHSA1, NCALD, ARMC6, ANLN, B4GAT1, DDX54, ARSI, PHLDA3, TBC1D2, ZMYM3, MRPL44, NCAPD2, NELFCD, STX10, PIDD1, MECR, TTC38, ECI2, PLCD3, ZNF511,
SRSF3, CDK1, PRPF6, ILK, AURKAIP1, SERBP1, RRP7A, WNT11, CYTL1, UBE2L3, PPIE, INKA2, UBL5, DCTN3, PEBP1, PLEKHJ1, SRP14, MOV10, SNAPC4, UPF3A, LRRC14, THOC6, SPEG, RPS27L, MED25,
ZNF618, COX7A2, MAGED4B, SAMM50, CCDC3, MIMS2, HMGB2, RNASE3, BACE2, TTF2, SAP30BP, NAP1L4, ALAD, KLC3, SPATA33, SLC44A2, CENPO, ANP32E, SAFB, CDK11A, TTF1, CHST14, SCO2, ABHD14A, WNT5B,
PMPCA, CCDC167, STOML2, HDAC8, USP5, E2F2, THEM6, SPC24, NEURL1B, SARS2, COX5B, TAF11, KCNMB4, MANEAL, PPP1R9B, RPL34, ZWINT, MRPL48, SNRPN, TPI1, S100A3, TAF6, CCDC24, SKA2, FBXO2,
ING5, KIF3C, TTPAL, CALD1, NT5C, ARHGEF39, SDHAF2, NASP, KPTN, PTTG1, DBNL, ALOX5, CCHCR1, FIBP, RNASEH2A, PACS1, NDUFV1, FEN1, ST3GAL2, JMJD7-PLA2G4B, TNS3, NTMT1, SIPA1, STIMATE, DCTN2,
TCF25, EPB41L3, PCYT2, CCNI, EPB41L1, ACSF2, TRIOBP, MPP3, LMBR1, STARD10, FGF1, TMPO, HNRNPA1, RAMP2, CHMP6, TPX2, GPATCH4, TAX1BP3, STARD7, NAPRT, FAM81A, TXN2, SSNA1, PLXNB2, CAPN1,
NSG1, ARL4C, RECK, FXR1, NFRKB, EPHB3, CCNQ, SNX17, RPL18A, PIANP, POLR2I, RHOBTB3, ARF3, GID8, GP6, BRI3BP, KIF18B, TALDO1, CLIC3, JTB, OST4, HSPBP1, UROS, POP5, ST6GALNAC6,
MRGBP, DHX30, VAMP5, ARHGEF26, GINS4, CADM4, PTMA, DECR2, PRKAR1B, RAB11FIP4, QDPR, RPL27A, TPGS1, RPS10-NUDT3, ERBB2, SCX, FAXC, ADAMTS12, PAOX, TUBB6, TCF7L2, MRPS25, SORT1, ITM2C, PCBP2,
MICOS13, CLSTN1, ANKRD39, JPT2, CD81, RUVBL2, WDR46, CKS2, NOL12, STRBP, CTSC, APH1B, ARPIN-AP3S2, FOXRED2, COMTD1, ZNF395, DDX41, SAE1, CORO1B, FRMD8, DOCK2, RBM23, AKR1B1, ESPL1, RIPOR1,
ANO2, DYSF, B4GALNT1, SEMA3B, IER5, HSPG2, SRRM5, OSBPL5, CDKN2D, SLC66A2, HES6, SMARCC2, EGFLAM, CCNB1, PMF1-BGLAP, ASAH1, RANBP3, NAA10, KEAP1, TXNRD3, SNRPC, SMARCD3, PBK, ALDH1B1, LAPTM4B,
CPT2, RPS11, FBLN1, CPA5, SNAP47, GM2A, FNBP1L, HSPB2, DDX24, C6orf15, SMIM12, ASMTL, MPST, ADI1, RBM10, RTL8C, CEP85, IPO4, CDC123, TRAF7, PPP1CC, PDE4A, MRTO4, RAB8A, ARPC1B,
TIMCC, PRIM1, NHP2, SNX8, CCDC142, PSMD1, ARHGEF10L, CROT, TWF2, RHOA, SHPK, REPIN1, TELO2, KRTAP2-3, RPL28, UBB, TUB, C1QTNF12, CHST6, SHMT1, SMAD3, RNF8, CA12, EXO5, ZDHHC8,
RTF2, FAM117A, GTPBP3, ANP32A, FUNDC2, YLPM1, HACD3, KIF2C, POLE4, INPP5F, SOX9, RPS17, TMED4, INTS1, HSPA4, RPL11, GPR87, RPS3, SOX18, PNMA6A, NELFB, ESCO2, HMX2, CTNNBIP1, ELFN2,
FIBCD1, KCNH3, SVBP, JPH3, HSH2D, PLSCR3, ASB6, NIN, PSMC5, HNRNPA2B1, SREBF1, KDM5B, PAQR8, RARRES2, KIF23, KIAA0232, GALE, DOK4, C1orf35, NISCH, ISY1-RAB43, SLC25A15, LEO1, COX15, STK11IP,
HOXC13, KIF17, EID2B, PARVG, MAGED2, TUFM, NUDT8, ANKRD2, CYTH3, RABL6, ASL, RHBDL3, NECTIN2, CARS2, TAGLN2, STMP1, CCDC12, TMEM38A, SF3B2, CAMK1, LFNG, SLC29A2, LAS1L, PPM1G, KHDC1,
CCDC137, NRGN, C16orf95, BRD7, GNPTAB, LSM10, ATN1, EBPL, PKN1, TMEM222, KIFC1, VPS16, TARBP2, AOX1, KAZN, PFN1, MOB3B, RPL13A, IMPA2, BCS1L, MAP3K4, SFPQ, GLO1, ZNF346, ANKRD13A,
IQSEC2, CRABP2, VAMP1, PI4KA, HADH, ASPM, CPLANE1, RASL10B, LUZP1, PLAC9, TRAP1, EMP2, UCKL1, NSUN5, UBE2L6, TNIP2, MRM2, FLNB, FSTL3, CHCHD6, CHMP4B, JADE2, IARS2, RUSC1, TOMM22,
SLC27A5, DZIP1, ERCC2, TPST2, PRMT2IP, MAP3K14, ACADS, DENND3, KIF4A, FDX2, MMP24OS, ATP5MG, MYLK, BAIAP2, TP53I3, WDR18, FSD1, RAN, TSPAN10, MBOAT2, RUFY1, NTAN1, STUB1, MTLN, JRK,
VCL, CCT4, HSD11B1L, ALKBH4, KHDC1L, RARA, NEUROD1, ELOF1, NUDT15, AP2S1, PLEKHG4B, CCDC74B, SPOUT1, PKD1L2, HR, DCBLD1, MFAP3L, PODNL1, PTCD3, MED24, TRMU, CCBE1, PXMP4, CC2D2A, PTP4A3,
PKIG, GOT2, KIF15, SSU72, PALLD, ALPP, BRAT1, IL11RA, VIM, TMEM183A, MRPL4, RGS19, SAMD11, TNRC18, VARS2, IL7R, LCTL, LASP1, SYCE1L, APOBEC3B, SORD, ST3GAL5, ANKRD52, GIPC1, CENPA,
RGS9BP, HOXB3, CTIF, TMEM91, ACOD1, DHRS4L2, STXBP6, FZD2, ARRB2, AP1M1, ATP5MC3, LDLRAP1, SRSF5, OGFOD3, IGBP1, CSTF1, DFFA, CSKMT, CHAF1B, MAP7D1, PUSL1, GSTZ1, ITGB4, LYPD6, TRNP1,
SNUPN, MEPCE, GPC4, INTS9, GLI4, BMP7, NDUFA9, FAM219B, PRRX2, CDK6, NAGA, MED28, PPM1M, NLE1, ERCC3, NXF1, NTPCR, NCOA5, GRWD1, RUVBL1, SERPINH1, CDK14, MRPL49, GEMIN4, DDX60L,
TAF15, ATP6V0E2, THRB, RHOB, FUZ, LSM6, ACO1, BRICD5, ELAC2, MPND, AP1G2, SPAG5, LDB2, PSMD9, KLC4, ABCB9, SF3B3, CCNL2, ELMO3, BUD31, LMO1, ZBTB42, DNAAF3, CDK5, AMOTL1,
PPP4C, DIO2, COX4I1, MZT2A, POC1A, TMPRSS3, GLYCTK, ARVCF, SLBP, CCNB2, SEMA4F, ANP32B, NUAK1, SERTAD3, DPYSL5, MAGEA11, STMN3, ALDH7A1, RECQL4, PRC1, GATB, ARHGAP24, ATF7, SMAD6, DKK3,
EXOC3, GDE1, HDAC3, ABHD12, RGMA, FOXO6, LMNB1, UACA, IRF2BP1, FRY, GLIPR2, RPL6, PLPP4, CCM2, KIAA0930, MEX3A, RHOT2, ORMDL2, TGFB2, USB1, PANK4, LRWD1, HNRNPLL, ERBIN, MPHOSPH6,
RHBDD2, CACNA1A, ARPC4-TTLL3, LTBP3, PICK1, CYB5B, ZFP82, CACFD1, CAMK2G, RIMS3, CDCA5, CKLF-CMTM1, CYFIP2, SRSF6, ST6GALNAC5, MCM10, CIAO1, SPC25, PRR5-ARHGAP8, HENMT1, ARHGEF25, INTS4, MSI2, TRA2A, SACK1D,
RAB31, DAG1, COA1, SCAND1, APRT, HERC2, B9D2, BMPR2, NUCKS1, TRMT2A, TRIM32, E4F1, ECSIT, MAP4K2, SETD2, ATAD5, KYAT1, NPEPPS, PLCB2, RASGRP2, GABRA5, KRT14, PPP4R1, NSD2, NUDT5,
DDTL, DOK7, UBXN2A, TRIM56, MRPL11, VPS51, LY6K, PROSER2, EFNB3, PKM, PODXL, LRFN4, IDI1, GJD3, CACNB3, NDUFS5, KPNB1, KPNA6, BABAM2, E2F8, MRFAP1, TEAD2, NUDC, GIGYF1, PALM3,
WARS2, CCDC77, CKAP5, SHB, MMP23B, CDK11B, FDPS, ZNF33B, CAV1, SOCS1, APBB1, CASP6, BMS1, HOMER3, HSP90AA1, ENHO, MBLAC1, LACTB, KIRREL3, PCNA, PBX1, SNRNP200, ATP6V0D1, TCF15, EDIL3,
PKIB, PKP2, WNT6, BOK, LPCAT3, GSTP1, SPECC1L, CKLF, SETMAR, NT5M, MAPK9, XPO6, PTCH1, CAP1, YPEL1, LHPP, GALNT10, SRRT, PMM1, CHI3L2, WFDC2, DPM3, CENPU, CTSL, RPS18,
PON2, EIF2S3, AURKC, MRS2, ABLIM1, SEPTIN8, STEAP2, LENG1, MAP3K7CL, LRRN2, NOVA2, TBL3, EIF5AL1, EVA1A, FANCL, PHRF1, D2HGDH, FBXL15, RTN4IP1, PDGFRB, ZNF608, WNK2, FAM131C, SDK1, SGSM1,
ANKRD33B, FKBP4, MRI1, SNRPA1, ATP8B3, MUC3B, BMP5, PPP2R2A, PLD2, GNAQ, MSRB1, TRIM3, SLC25A26, ZNF276, CRLF1, DPEP3, NDRG2, CIB2, TMEM255A, PRSS2, DAXX, PDAP1, SEMA3F, GNAI1, GEMIN6,
BARD1, PTGIS, SLC6A4, PSMA4, XRCC3, TM7SF2, PLEKHG2, SMARCA1, RPL36A, AGRN, NOC4L, ALDH3A2, MKRN2, PVALB, GPS1, NLRX1, DPH7, NINL, DHRS1, C1QL1, MXRA7, SLC44A1, WNT10A, HIRIP3, PEX10,
ETAA1, KIFC2, RAP2B, TMPRSS4, ADM5, TGFB1, RAB11FIP1, TMSB15C, FAM168A, TFDP2, SMURF2, IGFBPL1, HIP1R, MXRA8, CBX5, PPM1F, SLC39A3, NUDT6, NOD1, KCNH2, SPSB2, MOSPD3, MROH6, RAB2B, LZTS1,
LRRC8A, P4HTM, PIAS4, HEXIM1, RGS12, ABCF3, GET4, MRPL13, MRPL16, MUC1, CHAMP1, HAUS4, MRFAP1L1, NOP9, GPRIN1, BNC2, TLR4, CHRD, COL27A1, PRKDC, SOD1
